Silenced gene: EVA1B
Species: Homo sapiens
Database: CM4AI KOLF21J CRISPRi Gene Perturbation Atlas, Harmonizome

Up-regulated genes (223):
ABCA6, ABCC12, ABHD15, ABLIM3, ACOT1, ADRA1B, AGFG1, AHSG, ANKRD62, APC2, APEX2, APOA1, ASCL3, ATP6V0A4, ATXN3, B3GNT8, BAAT, BABAM2, BFSP2, BHLHA9, BHMT, BTNL8, BUB1B-PAK6, CARD9, CCDC184,
CCDC187, CCDC198, CCN5, CD300LF, CDH6, CEACAM7, CETP, CFB, CITED1, CLDN2, CLEC2B, CLEC4A, CLEC4C, CLEC4D, CLIC5, COMP, COX6B1, COX8C, CTAGE9, CYP4B1, CYTH3, DBX2, DHRS9, DIO3, DRICH1,
DUOX2, DUSP8, DUSP9, DZIP3, EBF2, ERICH2, ETV2, F2RL2, FAM153A, FGF17, FGF18, FIGNL2, FRMPD1, GABRA4, GALNT11, GCM1, GLI3, GNRHR, GOLGA6D, GOLGA8O, GP2, GPR101, GPR150, GPR26, GPR34,
GPR75, GPRASP3, GREM2, GRIA4, H2AC21, H4C14, HDAC6, HMOX2, HNRNPUL2, HPX, IGFBP1, IL18RAP, IL20RB, IPO4, IQCH, ITGA9, ITGBL1, KCTD21, KHDC3L, KLF1, KLHL36, KLK6, KRT23, L3MBTL2, LAMB3,
LIN52, LOC122526780, LOX, LRRC32, LVRN, LYVE1, MAMLD1, MAST4, MMP10, MOGAT3, MPP4, MRLN, MRPS30, MSANTD3, MT1X, MTERF2, MYCBP2, MYO19, NEK2, NEU4, NIP7, NLRC3, NLRP14, NLRP6, NLRP9,
NOG, NOTUM, NPIPB8, NTSR2, NUBP1, NUPR1, OPRL1, OR13G1, OR52N4, P2RY2, PANO1, PAPOLB, PATE4, PCDHB12, PCDHGB4, PCMTD1, PDE1B, PDE2A, PENK, PER2, PFDN1, PGAP2, PGPEP1L, PLAAT4, PLGLB1,
PLPP4, PPP1CB, PPP1R14D, PRR29, PRSS33, PSD2, PSMA8, PSMC2, PSME2, PTCRA, RBP2, RBP4, RERGL, RFPL1, ROPN1L, RTCA, SAG, SCGN, SEMA3C, SERPINB2, SF1, SLC26A4, SLC35G6, SLC36A2, SLC5A7,
SMLR1, SMYD1, SOSTDC1, SP5, SPATA22, SPATA31C2, SPI1, SPMIP10, SPMIP7, SPRING1, STK25, TAF1, TAS1R3, TAS2R13, TBX22, TCERG1L, TEX12, TEX36, TEX46, THSD1, TIPE2, TLR1, TMED6, TMEM100, TMEM275,
TMEM59L, TMIGD2, TNFRSF13B, TNR, TSPAN32, TTLL10, TYW1, UBE2NL, UFD1, VSIR, WBP2NL, WNK4, XCL1, XCR1, YKT6, ZC2HC1B, ZC3H12C, ZCCHC8, ZFAND5, ZNF132, ZNF816, ZNF831, ZNF853
